CRCGN017_MCF10A.WT.HP_24H:I04
Homo sapiens, Harmonizome dataset Carcinogenome Chemical Perturbation Carcinogenicity Signatures

isoniazid 100.3 um perturbation at 24 h in MCF10A.WT.HP (Carcinogenome)

Set type: small molecule perturbation
Association: gene-small molecule perturbation associations by differential expression of gene following small molecule perturbation
Measurement: gene expression by L1000 assay

Increased expression (9):
- MAP7 (microtubule associated protein 7)
- CXCR4 (C-X-C motif chemokine receptor 4)
- INPP4B (inositol polyphosphate-4-phosphatase type II B)
- LOXL1 (lysyl oxidase like 1)
- TBPL1 (TATA-box binding protein like 1)
- STAT3 (signal transducer and activator of transcription 3)
- CYTH1 (cytohesin 1)
- NOTCH1 (notch receptor 1)
- RAB31 (RAB31, member RAS oncogene family)

Decreased expression (13):
- HMG20B (high mobility group 20B)
- ANKRD10 (ankyrin repeat domain 10)
- NLRP4 (NLR family pyrin domain containing 4)
- SLC35B1 (solute carrier family 35 member B1)
- MRPL12 (mitochondrial ribosomal protein L12)
- RPS6KA1 (ribosomal protein S6 kinase A1)
- PLK1 (polo like kinase 1)
- CANT1 (calcium activated nucleotidase 1)
- ACAA1 (acetyl-CoA acyltransferase 1)
- DHRS7 (dehydrogenase/reductase 7)
- CLPX (caseinolytic mitochondrial matrix peptidase chaperone subunit X)
- CLCN5 (Cl-/H+ antiporter 5)
- SCD5 (stearoyl-CoA desaturase 5)
